Organism: Homo sapiens
Source: Enrichr library LINCS L1000 Chem Pert Consensus Sigs
Set type: genes differentially expressed after treatment with a drug or compound
Resource: https://maayanlab.cloud/sigcom-lincs/#/Download

Up-regulated or higher (246):
HS2ST1, FEZ1, STEAP1, SELENOT, ECT2, HES1, ASF1B, SERPINA3, NCAPG, DEPDC1, DPYSL3, FEN1, TSPAN8, PSRC1, LMNB1, LOXL2, C1S, RFC2, HOXC6, GZMK, RNH1, IRF2, ZNF432, NDUFB2, PLA2G2A,
HMMR, SPARCL1, TPD52L1, C1R, MGP, IMP3, RPP38, SOBP, EXOSC4, COL6A1, MRTFB, QPCT, MS4A1, NPY, PTGDS, MSX1, RAD23B, MKI67, ALDH1A3, KIF20A, SRGN, PRPS2, CTSH, HSPA14, TCIM,
NDN, HILPDA, SLC25A46, ADI1, CDK1, PLN, CDC7, TFF1, SPON2, HJURP, PLOD2, POU2AF1, CDC25B, TPBG, PAX5, MMP7, STC1, CCNE2, MCUB, NCAM1, PLTP, PGAM1, BNC2, GINS1, CNN1,
TRIP13, THAP11, CCNB1, PLBD1, TIA1, FABP5, ENPP2, GATM, GPD1L, TMX1, CCNA2, CCNB2, GEMIN2, LTF, NDC80, TPM4, GTSE1, COL6A2, TYRP1, FBXL5, CCNF, RBP1, PLIN2, POLR3K, SLC39A8,
PITPNC1, SPC25, S100A8, RARRES1, PBX1, AK4, AURKB, TOP2A, GRWD1, CDC25A, COLEC12, CRIP1, SOSTDC1, TSPYL5, CXCL5, MMD, LSM5, RNPS1, TIMELESS, PDZRN3, DNAJA3, DLGAP5, MYBL2, CDCA3, TMSB15A,
CFI, KCTD12, CDC20, IL1R1, SCEL, GYG1, DEFB1, SYNM, LGR5, SHCBP1, PITX1, DBF4, PCSK1, AKAP7, CENPE, BUB1, TUBB6, PNISR, CXCL6, PENK, TUBG1, TLR4, BAZ1A, CKS2, TFF3,
ALDH1A1, LEF1, PCP4, ATR, ATP1A1, GZMB, UBE2S, TYMS, FOXG1, FGF13, CHSY1, S100A9, SAP30, RAD54B, RRM2, MID1, SPTSSA, MYLK, SPAG4, TACC3, NRN1, POLE2, MEX3D, E2F2, GINS2,
TNC, HLTF, FBXO5, F13A1, SLC6A8, IGFBP4, SFRP1, ZHX2, SOX17, FUBP1, MDK, CCL19, IL33, CYBA, PBK, COQ2, ALDH9A1, ID2, CXCL1, PROM1, NAAA, COL1A2, RHOB, IGFBP5, NASP,
KIF18B, GZMH, GOLGA8A, EGR3, PIK3C2B, EDRF1, PTGIS, BIRC5, MMP12, AKAP12, VCAM1, CTSC, PFN2, OIP5, SLC12A2, SUV39H1, PFKP, LMO2, UBE2C, PLK1, S100A7, ASRGL1, ARGLU1, CENPU, PRRX1,
PACSIN3, NME4, RBBP7, HOXA10, JMJD6, LRIG1, ACTG2, BCHE, SYNCRIP, GASK1B, RBM38, ADAMTS1, ANGPTL4, CEP55, TNFSF10, MAD2L1, RBM47, AURKA, TBC1D4, GALNT12, RFWD3

Down-regulated or lower (240):
ABCC3, ABHD2, ABHD4, ADAM28, AKR1C1, AKR1C2, ALDH5A1, AMOTL2, ANGPT1, ANXA1, ANXA10, AREG, ARHGAP29, ARHGEF2, ARPP19, ASNS, ASS1, ATF3, ATF4, AVPI1, BAG6, BLVRB, BSDC1, BTG1, CA2,
CBS, CCDC92, CCN2, CCNA1, CCNG2, CD52, CD55, CDC42EP3, CDKN1A, CEMIP, CHAC1, CHI3L1, CHST15, CLC, CLIC5, COL11A1, COMP, CPA3, CPS1, CRELD2, CSGALNACT2, CTH, CXCL14, CYB5R1, CYFIP2,
CYP4B1, CYP51A1, DAPK1, DDIT3, DENND1B, DLC1, DNAJB9, DNASE1L1, DOCK4, DSE, DYNC1LI2, DYRK3, EDEM1, EIF1, EIF3F, ELN, EMP1, EXPH5, EXT1, FBLN5, FBN2, FHL2, FLRT3, FST, FZD2,
GADD45A, GAS6, GMFG, GNA15, GNAI1, GOT1, GRN, GTPBP2, HBD, HEATR1, HERPUD1, HLA-DQA1, HMG20B, HMGCS1, HMGCS2, HMOX1, HOXB2, HPGD, HPGDS, HSD17B2, HSD17B6, HSPA13, HSPA6, HSPA9, HTRA1,
IER5, IFRD1, IL7R, INHBA, INHBB, ISG15, ITGA6, ITGBL1, IVNS1ABP, KCTD9, KLF6, KLHL21, LEPROT, LPIN1, LPL, LRP12, LRRC15, LST1, LTBP2, MAP1LC3B, MAP7, MECOM, MEIS1, MET, MFAP5,
MGLL, MICAL2, MSLN, MTHFD2, MYH9, MYO1B, NBPF10, NDFIP1, NFATC3, NMRK1, NOTCH1, NOTCH3, NPC1, NPR3, NRIP3, NT5E, NUPR1, OARD1, OLFML2A, OPN3, ORM1, OSBPL3, OSBPL9, PCK1, PCK2,
PDGFC, PDGFRB, PDZD8, PELI1, PERP, PHLDA2, PID1, PIEZO2, PLEKHM1, PLK2, PLXNB2, PMAIP1, PPP1R15A, PRG2, PRSS8, PRTN3, PSAT1, PSMD4, PTPRC, PTPRE, PTPRK, PXDC1, PXN, RAB32, RAI14,
RFTN1, RGCC, RIN3, RIOK3, RPS4Y1, RPS6KA2, RSAD2, RTN2, SEL1L, SERINC1, SERPINB2, SERTAD2, SFRP4, SHMT2, SIRPA, SLAMF7, SLC1A4, SLC20A1, SLC27A2, SLC30A1, SLC38A1, SLC38A2, SLC3A2, SLC7A11, SMURF1,
SNAI2, SOWAHC, SP2, SPAG9, SPINK1, SPINK2, SPRED2, SQSTM1, STC2, STEAP3, STIMATE, SUPV3L1, SWAP70, SYBU, TAOK3, TCTA, TFR2, THBS1, TIMP3, TNFRSF10B, TNFRSF12A, TNNT1, TNS3, TOB1, TP53BP2,
TPSAB1, TPSB2, TRIB3, TSC22D3, TSPAN7, TUFT1, UFM1, UPP1, VEGFA, VNN1, VPS28, WASHC4, WDR45, ZBTB43, ZMAT3

Set: PF-04217903
